Gene set: LJP006 MCF10A 24H-CGP-60474-3.33
Species: Homo sapiens
Database: Enrichr library LINCS L1000 Chem Pert
Set type: genes differentially expressed after treatment with a drug or compound
Resource: https://clue.io/

Up-regulated or higher (161):
A2M, ABCA1, ACKR3, ADD3, ADIPOQ, ALDH5A1, ALDH6A1, ANGPTL2, AP3S1, APOE, ASPN, ATG12, ATP2B1, ATXN1, BLNK, BNIP3L, BSG, CCL20, CCL5, CD209, CD4, CDH3, CFB, CFD, CFI,
CHI3L1, CILP, COL11A1, COL15A1, COL18A1, COL1A2, COL5A2, COL6A1, CPB1, CPE, CTTN, CYBA, CYBB, DDR2, DEFB1, DEPTOR, DKK3, ECM1, EGR1, EIF5A, ERBB4, ESR1, F13A1, FABP4, FAP,
FCGR2B, FCGR2C, FHL1, FRY, FST, G0S2, GATA3, GLT8D2, GPD1, GPNMB, GPRC5B, GPX3, GSN, GSTM3, GUCY1B1, H1-2, HBB, HGF, HHEX, HIP1, HLA-DQA1, IFITM1, IGFBP2, IGFBP3, IGFBP5,
IKZF1, IL1R1, ITFG1, ITGA4, ITM2A, KCTD12, LCN2, LGALS3, LGR4, LRRC17, LTBP1, LYZ, MAN1A1, MAN2A1, MATN2, MBP, MDK, MEF2C, MEIS2, MFAP5, MMP1, MMP9, MXI1, MXRA5, NFKB2,
NOTCH3, NOX4, NPR1, NQO1, OLR1, OPTN, P4HA1, PCYOX1, PDGFRA, PEG3, PLAT, PLBD1, PLIN1, PLPP3, PLPPR4, PLVAP, PRKAR2B, PRKCI, PROS1, PTGS1, PTN, PTPRC, QPRT, RBP1, RBP4,
RGS5, RHOBTB3, RNASET2, RPL39L, RTN3, SCD, SDC2, SEMA3C, SERPINA3, SERPINF1, SFRP4, SH3BP5, SPAG4, SPARCL1, SPTLC2, STC1, SULF1, TBC1D9, TCF4, TF, TFPI, THBS2, THY1, TIMP3, TM7SF2,
TMEFF1, TMEM45A, TRAK2, TSPAN7, TWIST1, TYROBP, VTCN1, ZNF148, ZNF423, ZNF91, ZSCAN18

Down-regulated or lower (102):
ADGRG2 ADSL AKAP1 AKR1B10 ALCAM ALDH1A1 ALDH3A2 AMD1 ANP32E ASCC3 ATP1A1 CACYBP CCNA2 CCT3 CDC123 CDC20 CDC25B CDK1 CEBPB CLTA CLTC CSE1L DDIT4 DDX17 DNAJA1
DNAJA3 DNAJB1 EIF2S2 EIF4A1 EIF5A EMG1 ERH FABP5 FBL FOSL1 GCH1 HEATR1 HNRNPAB HOXA5 HPGD HSP90AA1 HSPA8 HSPH1 JADE2 JMJD6 KIF14 KLF4 KRT15 KRT17 KRT23
KRT7 LBR MAFF MALL MAP7 MCL1 MELK MICALL1 MKI67 MTHFD2 MYC NOP56 NPY1R PACSIN2 PCNA PKP1 PLK1 PNP POLE2 PPP1R13B PPP2R2A PSMA3 PSMA7 PSMB2 PSMG1
RAE1 RNPS1 RPS11 S100A10 S100A2 SEPTIN9 SERPINB5 SFN SFTPB SLIRP SNRPB SRSF3 SUV39H1 TAGLN2 TBL1X TIMM9 TIPARP TUBA4A TXLNA TXNRD1 TYMS U2AF1 UBE2I UBE2S USP22
VCP WEE1
